Ac-YVAD-CHO
Homo sapiens, Harmonizome dataset DeepCoverMOA Drug Mechanisms of Action

Link: https://pubchem.ncbi.nlm.nih.gov/compound/5311139
Set type: drug perturbation
Association: gene-small molecule associations by differential expression of gene following small molecule perturbation
Measurement: protein expression by mass spectrometry

High expression (100):
NR1D2, GPAT4, KCTD18, MARCHF6, TSC22D4, PRR36, MOSPD3, SP110, MCRIP2, DGKE, GATD1, ZNF799, DCAF6, COMMD3, PCGF3, TNS2, COMMD6, PRDM4, ACVR1B, PHLDB3, SLC23A2, PRDM11, NUDT18, ONECUT2, EPOP,
TNK2, MAGEA2, DUOX1, VPS37C, ARB2A, KCTD12, FZD2, NHSL1, CEP295, NTAN1, GINS2, TSPYL4, ZNF624, BTBD8, KIAA0825, AGTPBP1, ZBTB38, S100A5, NKAP, TCIRG1, MSL3B, C19orf25, SF1, UBE2G2, BAG4,
CCDC97, BBS9, HAUS1, SMYD4, CERS4, MAGEA12, BAHCC1, CHKA, PIP5K1C, AMPD1, PTP4A2, MCFD2, ZNF729, FGFR1OP2, CASP8AP2, TROAP, UBE2Q2, ASPHD2, USP53, TMEM222, G2E3, FASTKD1, HOXB9, NOVA2, POLR1D,
DUSP6, CDC42EP3, CST6, PGAP4, THEMIS2, MALSU1, ZBED1, HLA-F, GAMT, ZNF692, GPN3, TOB1, NPRL3, DPF1, GNB5, PDE8A, TEPSIN, RAB5IF, UQCC6, SAYSD1, PPM1L, PSRC1, TAPT1, SARDH, GOLGA4

Low expression (100):
- CELSR3 (cadherin EGF LAG seven-pass G-type receptor 3)
- KPNA5 (karyopherin subunit alpha 5)
- ALMS1 (ALMS1 centrosome and basal body associated protein)
- WDR59 (WD repeat domain 59)
- USP30 (ubiquitin specific peptidase 30)
- TRIM62 (tripartite motif containing 62)
- LENG9 (leukocyte receptor cluster member 9)
- RNF130 (ring finger protein 130)
- ABHD13 (abhydrolase domain containing 13)
- MAN2A2 (mannosidase alpha class 2A member 2)
- EIF5A2 (eukaryotic translation initiation factor 5A2)
- PIGL (phosphatidylinositol glycan anchor biosynthesis class L)
- SLC25A28 (solute carrier family 25 member 28)
- LEPROTL1 (leptin receptor overlapping transcript like 1)
- EWSR1 (EWS RNA binding protein 1)
- CLDN3 (claudin 3)
- PCLO (piccolo presynaptic cytomatrix protein)
- BLOC1S4 (biogenesis of lysosomal organelles complex 1 subunit 4)
- GREB1 (growth regulating estrogen receptor binding 1)
- UBN2 (ubinuclein 2)
- NR1H2 (nuclear receptor subfamily 1 group H member 2)
- MAP3K1 (mitogen-activated protein kinase kinase kinase 1)
- PCBD1 (pterin-4 alpha-carbinolamine dehydratase 1)
- MAP2K5 (mitogen-activated protein kinase kinase 5)
- PIEZO2 (piezo type mechanosensitive ion channel component 2)
- ABHD2 (abhydrolase domain containing 2, acylglycerol lipase)
- CDA (cytidine deaminase)
- SON (SON DNA and RNA binding protein)
- CIC (capicua transcriptional repressor)
- SLC61A1 (solute carrier family 61 member 1)
- APOE (apolipoprotein E)
- SDR16C5 (short chain dehydrogenase/reductase family 16C member 5)
- PDE2A (phosphodiesterase 2A)
- PCBD2 (pterin-4 alpha-carbinolamine dehydratase 2)
- SRPX (sushi repeat containing protein X-linked)
- CCDC127 (coiled-coil domain containing 127)
- PHF1 (PHD finger protein 1)
- PLEKHA2 (pleckstrin homology domain containing A2)
- CYP1A1 (cytochrome P450 family 1 subfamily A member 1)
- LARGE2 (LARGE xylosyl- and glucuronyltransferase 2)
- CCDC9B (coiled-coil domain containing 9B)
- ZBED2 (zinc finger BED-type containing 2)
- TNFRSF6B (TNF receptor superfamily member 6b)
- IRF2 (interferon regulatory factor 2)
- PXDN (peroxidasin)
- MYH15 (myosin heavy chain 15)
- SYT7 (synaptotagmin 7)
- MLXIPL (MLX interacting protein like)
- OGFOD2 (2-oxoglutarate and iron dependent oxygenase domain containing 2)
- ANAPC11 (anaphase promoting complex subunit 11)
- ARG2 (arginase 2)
- OSBPL7 (oxysterol binding protein like 7)
- ENPP5 (ectonucleotide pyrophosphatase/phosphodiesterase family member 5)
- MTRF1L (mitochondrial translation release factor 1 like)
- ZHX3 (zinc fingers and homeoboxes 3)
- CCDC158 (coiled-coil domain containing 158)
- PTPRU (protein tyrosine phosphatase receptor type U)
- FAR2 (fatty acyl-CoA reductase 2)
- TPCN1 (two pore segment channel 1)
- NRM (nurim)
- SLC16A6 (solute carrier family 16 member 6)
- CLCN2 (chloride voltage-gated channel 2)
- SGSH (N-sulfoglucosamine sulfohydrolase)
- ERBB3 (erb-b2 receptor tyrosine kinase 3)
- MAP2 (microtubule associated protein 2)
- KDELR1 (KDEL endoplasmic reticulum protein retention receptor 1)
- ZNF317 (zinc finger protein 317)
- ZMAT5 (zinc finger matrin-type 5)
- NOTCH3 (notch receptor 3)
- SYNE4 (spectrin repeat containing nuclear envelope family member 4)
- ARFGEF3 (ARFGEF family member 3)
- ATXN7L1 (ataxin 7 like 1)
- TLL2 (tolloid like 2)
- VTN (vitronectin)
- MFSD6 (major facilitator superfamily domain containing 6)
- PEDS1 (plasmanylethanolamine desaturase 1)
- PNPLA8 (patatin like domain 8, phospholipase A2)
- RNF126 (ring finger protein 126)
- ZNF397 (zinc finger protein 397)
- FAM8A1 (family with sequence similarity 8 member A1)
- PAQR7 (progestin and adipoQ receptor family member 7)
- CBY1 (chibby 1, beta catenin antagonist)
- TRIM36 (tripartite motif containing 36)
- MT-ND4 (mitochondrially encoded NADH dehydrogenase 4)
- C18orf32 (chromosome 18 open reading frame 32)
- TK2 (thymidine kinase 2)
- TMPPE (transmembrane protein with metallophosphoesterase domain)
- FBXL17 (F-box and leucine rich repeat protein 17)
- ZNF561 (zinc finger protein 561)
- LRP1 (LDL receptor related protein 1)
- C1QTNF3 (C1q and TNF related 3)
- ALG11 (ALG11 alpha-1,2-mannosyltransferase)
- CKM (creatine kinase, M-type)
- BBS2 (Bardet-Biedl syndrome 2)
- VMP1 (vacuole membrane protein 1)
- BNIP2 (BCL2 interacting protein 2)
- ATXN7L2 (ataxin 7 like 2)
- ARHGEF40 (Rho guanine nucleotide exchange factor 40)
- ABCF1 (ATP binding cassette subfamily F member 1)
- AFG1L (AFG1 like ATPase)
